Gene list: Irs2 KO mouse GSE2556 sample 2538
Species: Mus musculus
Database: Enrichr library Gene Perturbations from GEO
Study: GSE2556
Set type: genes differentially expressed after knockdown, knockout, mutation or overexpression of the named gene
Resource: http://www.ncbi.nlm.nih.gov/geo/

Up-regulated or higher (343):
2610524H06Rik, Acly, Aco2, Actg1, Actn1, Actr3, Adprh, Aimp2, Akr1a1, Akr1b8, Anapc11, Anp32b, Anxa1, Anxa2, Anxa3, Anxa6, Ap2m1, Apex1, Arf1, Arf5, Arhgdib, Arln, Arpc2, Asns, Atf4,
Atf5, Atp5f1a, Atp5f1c, Atp5if1, Atp6v1a, Atp6v1d, Atp6v1g1, Banf1, Basp1, BC017643, Bcat1, Bcl3, Bdnf, Brk1, Bscl2, Btf3, Calm1, Calu, Cav1, Ccl9, Cct4, Cct5, Cd63, Cdkn1c, Cetn3,
Cfap68, Cfl1, Chd4, Cks1b, Clic4, Clta, Cnih1, Col8a1, Copa, Cops6, Cox5b, Cox7c, Cpne3, Cpt1a, Crabp1, Creb3l1, Crip1, Cript, Crlf3, Csrp2, Cstb, Ctnnb1, Ctps1, Ctsl, Cyba,
Cyc1, Cyp51, Dbi, Dctn3, Dctn5, Ddb1, Ddit3, Degs1, Dlk1, Dnaja1, Dpt, Dscaml1, Dstn, Dynll1, Dynlt1a, Efnb2, Eif1, Eif3c, Eif3k, Emg1, Emp1, Emp3, Eng, Eno1b, Eprs1,
Esd, Fads1, Fah, Fbln2, Fbxo6, Fdps, Fhl2, Fkbp2, Flii, Gabarap, Gapdh, Gars1, Gas5, Gdi2, Gga2, Ghitm, Glrx3, Gm11353, Gm11847, Gm12693, Gm15772, Gm6570, Gnai2, Gng5, Gpi1,
Grcc10, Gsk3a, Gsto1, Gstp1, H2az1, Hcfc1r1, Hdgf, Hdlbp, Hif1a, Higd2a, Hint1, Hmgcs1, Hmgn1, Hspa5, Hspa8, Hspa9, Hspe1, Htra2, Dap, Iars1, Idi1, Ifit1, Igfbp6, Immt, Impdh2,
Isg15, Isyna1, Itgav, Itgb1, Jpt1, Jund, Kdelr3, Krtap5-1, Krtcap2, Ldha, Lgmn, Lrrc59, Ly6e, Mcm2, Mcrip1, Mdh2, Mgp, Mir686, Morf4l1, Mrpl30, Mrpl35, Mrpl38, Mrpl45, Mrpl52, Mrps14,
Mrps24, Msmo1, Mt2, Mtch2, Mthfd2, Myh9, Nars1, Naxe, Ndfip1, Drg1, Ndufa5, Ndufa9, Ndufb5, Ndufb8, Ndufb9, Ndufc1, Ndufs2, Ndufs6, Ndufv1, Npm1, Nrep, Nupr1, Ogn, Pcbp1, Pcbp2,
Pcid2, Pck2, Pcyt2, Pdhb, Pfdn6, Pgam1, Pgk1, Pgm2, Phb2, Pigs, Pkm, Pla2g1b, Pla2g4f, Plac8, Plac9, Plat, Plk2, Polm, Polr2g, Postn, Ppia, Ppp1r14b, Ppp1r18, Ppp4c, Prdx1,
Prss23, Psat1, Psma2, Psma3, Psmb10, Psmb3, Psmb4, Psmb6, Psmc6, Psmd5, Psmd6, Psme2, Ptgis, Ptma, Ptms, Pttg1ip, Rab34, Rab5c, Rabac1, Rack1, Raet1a, Ran, Ranbp1, Rbm3, Reep5,
Rnasek, Rnf10, Rpl13a, Rpl19, Rpl22l1, Rpl23a, Rpl3, Rpl36, Rpl5, Rps10, Rps15a, Rps19, Rps24, Rps26, Rps27a, Rps6, Rsu1, Rtn3, Rtn4, Rtraf, S100a6, Scd1, Scd2, Sdc2, Sdc4,
Sdhc, Sec13, Sec61g, Selenof, Septin7, Septin9, Serpinb6a, Serpinb9, Spp1, Slc1a4, Slc3a2, Slc6a9, Slc7a5, Snap47, Snrnp25, Snrpb, Snu13, Snx3, Snx6, Snx9, Spats2, Sprr1a, Sprr1b, Sprr2e, Sprr2g,
Sprr2j-ps, Sqstm1, Srebf1, Add1, Sri, Srsf9, Stoml2, Strap, Tagln, Tbrg1, Tgfb1i1, Tgfbi, Thbs2, Tmed7, Tmem165, Tmem97, Tmsb10, Tpi1, Tpm4, Tpt1, Trim28, Tspo, Tubb3, Txn1, U2af2, Ubb,
Ube2r2, Uqcr10, Uqcrb, Uqcrc1, Uqcrq, Vamp8, Vcl, Vmp1, Vps29, Wdr1, Wls, Xbp1, Ybx3, Ywhaz, Zc3h11a, Zfand6, Zic1

Down-regulated or lower (257):
2210419D22Rik, A4galt, Abcd3, Abl1, Acadm, Acta1, Actc1, Adam23, Adh1, Ago2, Agt, Ahnak, Ak1, Akt2, Alas1, Ank, Apod, Apoe, App, Armcx2, Art3, Atp5f1e, Atp5po, Atp6v0c, B2m,
Bgn, Bpnt2, Bsg, Btg1, C4a, Cacnb3, Calml4, Capn6, Ccl2, Cd99, Cdc37, Cdk1, Cdk16, Cdkn1a, Cebpa, Clic1, Col1a1, Col1a2, Col4a1, Col4a2, Col6a1, Col6a2, Col6a3, Colgalt1, Cox7a2,
Cpe, Crtap, Csf1, Cst3, Ctdsp2, Ctsa, Ctsd, Cxcl12, Cxcl5, Cyb5a, Cyp1b1, Dctn1, Ddr2, Ddx6, Dipk2a, Dkk3, Ebf1, Eef1a1, Eef2, Ei24, Eif2s3x, Fbn1, Fgf7, Fgfr1, Fscn1,
Fst, Fstl1, Fth1, Ftl1-ps2, Gaa, Gas1, Gas2, Gas6, Gdi1, Glg1, Gm10221, Gnai3, Gnas, Gnb2, Gpx3, Grina, Gsn, Gstm1, Gstm2, H19, H1f0, H1f2, H2-D1, H2-K1, H2-K2,
H2-Q7, H2-T22, H2ac6, H2ax, Hmox1, Hsp90b1, Idh2, Ifi27l2a, Ifit3, Ifitm3, Igf2, Iigp1, Il1rn, Il6st, Islr, Bri3, Kng1, Lamp1, Lamp2, Laptm4a, Lgals1, Lgals3bp, Lima1, Lox, Lpl,
Lrp1, Lsp1, Ly6a, Ly6c1, Maged1, Maged2, Man2a1, Map1lc3a, Marcks, Mbtps1, Med12, Meg3, Mest, Mfap2, Mfge8, Mgst3, Morf4l2, Mrfap1, Msrb1, Mt1, Psap, Mxd4, Myl1, Myog, Nedd4,
Nfib, Nfix, Nono, Npc2, Nrp1, Oaz1-ps, Ogfr, Pcdhga10, Pcolce, Pdgfra, Phka2, Phlda3, Pld3, Plin4, Plp2, Plpp1, Plpp3, Pltp, Pnrc2, Pold2, Polr2m, Ppib, Ppp3ca, Prdx4, Prnp,
Prrx2, Psmb8, Ptn, Ptov1, Rab9, Raly, Ramp2, Rbbp7, Rin2, Rnf167, Rpl10, Rpl13, Rpl27a-ps4, Rpl28, Rpl41, Rpl6, Rpl8, Rplp0, Rplp1, Rps11, Rps16-ps2, Rps18-ps6, Rps23, Rps27rt, Rps4x,
Rps7, Rspo2, S100a10, S100a11, S100a4, Sar1a, Sat1, Sec61b, Selenbp2, Serpina3g, Serpinf1, Serpinh1, Sfrp1, Sfrp2, Sgce, Sh3bgrl, Slc29a1, Slc35b2, Smoc2, Snai2, Sox4, Sparc, St3gal1, Stat1, Surf4,
Tcf19, Tef, Tgtp1, Thbs1, Tle5, Tmed2, Tmem119, Tmem176a, Tmem176b, Tmsb4x, Tnnc1, Tnni1, Tnnt2, Tpm1, Tpst1, Tsc22d1, Tspan4, Tuba1a, Tuba1b, Tuba1c, Tubb5, Txndc5, Ubc, Ugt1a10, Uqcr11,
Uqcrh, Usp18, Wdr6, Xist, Ybx1, Ywhab, Zfr
